Genes Down-Regulated In Neuro2a Htt25Q-ni Vs Htt72Q-ni Vs Htt72Q-i: Transcriptional Signature 2 PMID28743452
Homo sapiens, Enrichr library HDSigDB Human 2021

Study: PMID:28743452
Set type: gene signatures collected for Huntington's disease research
Resource: https://www.hdinhd.org/

Genes (785):
A2M, ABAT, ABCA1, ABCC3, ABCD1, ABCD3, ABHD2, ABL1, ACAP2, ACLY, ACTG1, ACVRL1, ADAM19, ADCY6, AGFG2, AGO2, AK1, AKAP6, AKT1, AKTIP, ALB, ALDH4A1, AMOT, ANK3, ANXA6,
ANXA7, APOA1, APOB, APOBEC3B, APOBEC3D, APOBEC3F, APOBEC3G, APOBEC3H, APP, ARG1, ARHGEF6, ARL6IP1, ARRB1, ARRB2, ARVCF, ASCC2, ASF1B, ASGR1, ASH1L, ATF2, ATF7IP, ATG5, ATIC, ATP13A2, ATP1A1,
ATXN7, AURKB, BABAM2, BAG6, BAMBI, BARD1, BCAP31, BCL2A1, BCL2L1, BCL6, BCOR, BECN1, BIRC5, BMI1, BMP7, BMPR1A, BMPR2, BNC2, BOK, BRCA1, BRD4, BST2, BUB1, CACNA1A, CALCOCO1,
CALM2, CALM3, CALR, CAMK2A, CANX, CAPN1, CAV1, CAVIN2, CBFB, CBS, CBX1, CBX4, CBX5, CBX6, CBX8, CCDC169-SOHLH2, CCDC18, CCDC85B, CCDC92, CCNA2, CCND1, CCNE2, CCNF, CCNH, CCNK,
CCP110, CCT3, CDC25A, CDC27, CDC42, CDC45, CDC5L, CDC6, CDCA2, CDCA8, CDH1, CDH17, CDH2, CDK1, CDK18, CDK2, CDK4, CDK7, CDK9, CDKN1A, CDKN2A, CDON, CEBPE, CENPB, CENPH,
CEP131, CEP170, CEP250, CEP68, CFLAR, CFTR, CGA, CHAF1B, CHGB, CHN2, CHRNA5, CHST11, CHSY1, CIB1, CITED2, CKAP2L, CLTA, CLTC, CNOT6L, COL14A1, COL4A1, COL7A1, COMMD3-BMI1, COPS5, CP,
CPLX2, CPSF7, CREBBP, CRK, CRKL, CSF1, CSNK2A1, CSNK2A2, CSNK2A3, CSNK2B, CTBP1, CTBP2, CTLA4, CTNNB1, CTSO, CUL3, CUX1, CXXC4, DAB2, DAXX, DCBLD2, DCDC2, DCTN2, DDB1, DDIT3,
DDX3X, DDX3Y, DDX5, DDX60, DGKI, DIABLO, DISC1, DIXDC1, DKK1, DKK3, DLG1, DLG3, DLGAP5, DNMT1, DNMT3A, DNMT3B, DPYSL5, DST, DSTN, DSTYK, DTNB, DTNBP1, DTX3L, DYRK1B, E2F1,
E2F7, ECSIT, ECT2, EEF1D, EEF2, EFNA5, EGFR, EGR1, EHMT2, EIF2AK2, EIF3F, EIF3H, EIF4A3, EIF4H, EIF6, ELAC2, ELAVL1, EMID1, EMILIN1, ENG, ENO1, ENPP1, ENPP3, EP300, EPB41L1,
EPHA8, EPS15, EPS8, ERBB2, ERBB3, ERBIN, ESCO2, ESF1, ESR1, ETS1, EWSR1, EXOC1, EXOC4, EZH2, F2, F2R, F5, F8, FAAP20, FAM117A, FAM13C, FAM168A, FAM20B, FANCA, FASLG,
FBXO25, FBXO34, FBXO6, FBXW7, FEZ1, FGA, FGD2, FGF1, FGFR2, FGFR3, FHL1, FHL2, FKBP10, FLNB, FN1, FNBP1, FNTA, FOXK2, FOXP1, FRMPD1, FST, FZD4, FZD5, FZD7, FZR1,
G3BP1, GADD45A, GALNT12, GANAB, GAPDH, GAREM1, GATA1, GATAD2B, GCA, GFI1B, GINS2, GINS3, GINS4, GIPC1, GJA1, GLO1, GNB1, GOLM1, GOLM2, GPRASP1, GRB2, GSK3B, GTF2B, GTF2F2, GUCY1B1,
H1-1, H1-4, H1-5, H2AX, H2BC11, H3-3A, H3-5, HAND2, HAUS1, HDAC1, HDAC11, HDAC2, HDAC3, HDAC4, HDAC6, HDAC7, HDAC9, HERC2, HGH1, HGS, HIPK1, HMGB1, HNF1A, HNF4A, HSF2,
HSF4, HSP90AA1, HSP90AA4P, HSP90AB1, HSP90AB3P, HSPA12A, HSPA1A, HSPA1B, HUWE1, ICAM2, ID1, IFT54, IGF1, IGF2BP3, IGFBP5, IGSF3, IKBKE, IKBKG, IL11RA, IL2RA, ILK, IMMT, ING4, ING5, INO80D,
INPP5D, INPPL1, INSR, IQCB1, IRF2, IRF7, IRF8, ISOC1, ITGA4, ITGA8, ITGAV, ITGB1, ITGB3, ITGB4, ITPR3, ITSN1, IVD, JADE2, JPT2, JUN, KAT2B, KAT5, KAT7, KCNAB1, KCNC1,
KCND3, KDM5B, KIF2C, KIF4A, KIF4B, KIFC1, KIT, KLF10, KLF12, KLF5, KLHDC10, KPNB1, KREMEN1, KRI1, KRT17, KTN1, LGALS3, LGALS3BP, LHX2, LIMCH1, LIN54, LNPEP, LNX1, LUC7L2, LYL1,
LYN, MACF1, MAD2L1, MAD2L1BP, MAGED1, MAGED2, MAP3K7, MAPK1, MAPK13, MAPK3, MAPK8, MAPK8IP1, MAPK9, MAPT, MATR3, MAVS, MCM2, MCM3, MCM5, MDFI, MECP2, MED29, MEST, MFN2, MIS12,
MIS18A, MLH1, MLKL, MLLT1, MLLT10, MLLT3, MMS19, MOB1B, MPDZ, MPG, MSH6, MT-CO2, MTA1, MTA2, MTAP, MTFR2, MTOR, MTPN, MTTP, MXRA7, MYBBP1A, MYLIP, MYO10, MYO5A, MYOC,
MYOD1, NACC2, NBEAL2, NBN, NCAPD2, NCAPG, NCK1, NCOR2, NDC80, NDEL1, NDUFV2, NECAB1, NEDD4, NEDD8, NEFM, NEK2, NEK3, NELFB, NET1, NFATC2, NFIB, NFIC, NFYB, NFYC, NGFR,
NLK, NMI, NOP2, NOS3, NPM1, NPTN, NPY, NR1D2, NR1H2, NR3C1, NRCAM, NRIP1, NRXN1, NSMCE3, NUAK1, NUCLEOLIN, NUDT21, NUF2, NUMA1, NXPE3, OGDH, OGDHL, OIP5, OLFM1, OLFML3,
ONECUT1, OPTN, PABIR2, PACSIN1, PARP1, PARPBP, PAXIP1, PCBD1, PCDHGC3, PCGF1, PCLAF, PCNA, PCOLCE, PCYOX1, PDE4A, PDE4B, PDIA3, PDIA4, PDLIM5, PDPK1, PDPK2P, PDZD2, PEDS1, PEDS1-UBE2V1, PFDN1,
PHACTR2, PHB2, PHC2, PHC3, PHOX2A, PIAS2, PIAS4, PIK3R1, PITX3, PKP4, PLCG1, PLEKHA5, PLEKHG5, PLIN3, PLK1, PLS3, PLXNA1, PMF1, PMF1-BGLAP, PML, PNO1, PNP, POLR1E, POLR2A, POLR2F,
POT1, PPFIBP2, PPP1CC, PPP1R10, PPP2CA, PPP2R1A, PPP5C, PRC1, PRICKLE2, PRKAA1, PRKACA, PRKCI, PRMT1, PRPSAP1, PRR14L, PRRC2A, PRTG, PSMA6, PSMC1, PSMC5, PSMD6, PTK7, PTN, PTPN1, PTPRO,
PTPRZ1, PWWP3A, PXN, RABGAP1, RAC1, RACGAP1, RACK1, RAD18, RAD21, RAD50, RAD54L, RADIL, RANBP1, RANBP9, RAP1A, RAPGEF5, RAPGEFL1, RB1, RBBP4, RBBP7, RBFOX1, RBL1, RBL2, RBM39, RCC1,
RCC2, RGS3, RHOA, RING1, RND2, RNF2, RNF5, RPA1, RPL14, RPS14, RRAGD, RTKN2, RUNX2, RUVBL1, RUVBL2, RYK, S100A9, SCCPDH, SCTR, SERPINE1, SETDB1, SF3B4, SFN, SFPQ, SGO1,
SH3GL2, SH3KBP1, SHC1, SIN3A, SIN3B, SIPA1L2, SIRT1, SIRT2, SKI, SKIL, SLC25A5, SLC29A1, SLC31A1, SLC36A1, SLC40A1, SLCO2B1, SLIT3, SMAD1, SMAD2, SMAD3, SMAD4, SMAD6, SMARCA4, SMARCAD1, SMARCE1,
SMURF1, SMYD3, SNRK, SNTA1, SNX6, SOBP, SOD1, SOHLH2, SOX2, SOX30, SOX8, SP1, SP3, SPI1, SPTBN4, SQSTM1, SRC, SREBF1, SREBF2, SRGAP3, SRI, SRPK1, SRPK2, SSR3, SSRP1,
ST3GAL4, STARD13, STAT1, STAT3, STAT5A, STAT6, STK11, STON1, STON1-GTF2A1L, STUB1, SUGT1, SUMO1, SUMO2, SUMO3, SUV39H1, SUZ12, SYK, SYNJ1, SYT1, TBL1XR1, TBP, TCF4, TCP1, TEF, TFAP2A,
TFCP2, TGFBR1, TGFBR2, TGM2, THBS1, THEM6, THOP1, TINF2, TLE6, TLN1, TMEFF2, TMEM108, TMEM209, TMEM64, TMPO, TMTC2, TNIK, TNKS, TNKS2, TNRC6B, TOMM20, TP53, TP53BP1, TP73, TPR,
TRADD, TRAF2, TRERF1, TRIB2, TRIM25, TRIM8, TSC22D1, TSG101, TSHZ2, TUBA1A, TUBA1B, TUBA4A, TUBB2A, TUBB4B, TYK2, UBAP2, UBB, UBC, UBD, UBE2H, UBE2K, UBE2S, UBE4B, UBL4A, UBQLN1,
UBQLN4, UBTF, UBXN6, UNC5A, USF1, USP7, UTRN, VAV2, VCAM1, VCL, VDR, VHL, VKORC1, VKORC1L1, VWF, WARS1, WDR48, WDR6, WRNIP1, WWC2, XPC, XRCC6, XTBD1, YBX3, YWHAB,
YWHAE, YWHAQ, YWHAZ, YY1, ZBTB2, ZBTB38, ZFPM1, ZFR, ZNF217, ZNF512B
